Organism: Homo sapiens
Source: Harmonizome dataset DeepCoverMOA Drug Mechanisms of Action
Set type: drug perturbation
Association: gene-small molecule associations by differential expression of gene following small molecule perturbation
Measurement: protein expression by mass spectrometry

High expression (100):
HNRNPC, FDFT1, HMGCS1, HMGCR, NCOA4, SCD, RBX1, RPL37, TAX1BP1, MSMO1, SQSTM1, IDI1, NBR1, SQLE, PCSK9, APOB, ALPK3, SLC16A6, MVK, CYP51A1, NOP10, VGF, HSD17B7, LPIN1, HACD2,
CD22, CALCOCO2, BANF1, NEMP1, ACSS2, ACTBL2, ACAT2, DHCR24, MVD, LSS, TSPAN3, FADS1, MAFK, LDLR, DHCR7, RNF145, FGFRL1, TMEM59, TAF1D, NDFIP2, CCDC102A, PLAUR, RPL34, NDFIP1, SC5D,
UVRAG, RTN4R, TMEM135, NEU1, FDPS, MAP1LC3B2, MCL1, LRP10, MTA1, LAPTM4A, IFITM3, FAM219A, COL11A1, PCLO, RCBTB1, PFKFB1, TNFRSF21, CBARP, ATP5PF, FSTL3, MID1IP1, MLXIPL, TM7SF2, OSBPL1A, CD63,
HOXA10, MMAB, SDR16C5, MTMR4, SLC25A16, RBMS1, ZNF367, DCHS2, SLC26A6, SAYSD1, POTEI, GABARAPL2, CREB3L2, RNF149, JAK2, BHLHE40, LMBRD1, TMEM98, BCL7C, CLGN, AREG, FRRS1, PFKFB4, SGSH, RPS28

Low expression (99):
PLEKHH2, NLRC3, ASAH1, TMEM64, IGFBP5, HSBP1, LEPROTL1, PIGL, CDS1, ZNF729, STK17A, ZNF490, RNASE4, PDGFC, TNFSF9, PUDP, NEB, LAMA2, AZGP1, KCTD2, TPBG, NUDT14, VKORC1L1, UBE2E2, ST3GAL6,
PPP2R3C, FITM2, DEGS1, GALNT14, SLC4A3, GNB5, ZNF580, IGFBP3, PPFIBP1, KDELR1, PMF1, LMCD1, ZNF611, MAST2, TEAD1, PUSL1, SATB1, PDSS1, ATF6B, TAF8, ZNF354B, CMPK2, NFAT5, REPIN1, NCOR1,
TFAP4, CLN5, KCTD20, BRF2, TMC7, SRSF7, IFFO1, RASGRP2, HGH1, ADIPOR1, SEPHS2, CDC25B, APOBEC3D, PTMA, MTFP1, TMEM70, CNTN1, USP19, TMUB2, XIRP2, ZFPM1, ZNF444, SLC41A1, VSIR, JOSD1,
MRPL50, LIPH, SIVA1, ZNF224, GBA1, SLC1A3, CDCA4, FLYWCH1, JUN, PLD6, APOBEC3B, LYSMD3, SYTL3, NTN1, DIXDC1, PGS1, IRS2, PIWIL2, FBXL14, AXL, CISD3, ACVR2A, DNAJC24, CCN2

Set: GSK343
Link: https://pubchem.ncbi.nlm.nih.gov/compound/71268957
